CPC002 HCC515 24H-sq 22536-10.0
Homo sapiens, Enrichr library LINCS L1000 Chem Pert

Set type: genes differentially expressed after treatment with a drug or compound
Resource: https://clue.io/

Up-regulated or higher (46):
ABCE1, ALDH7A1, ALG12, ANGPT2, ANK2, API5, ARMH3, ARSD, ATP5PF, AURKA, B3GALT1, CAPRIN1, CCDC91, CCL18, CD164, CDC27, CEP70, CEP85, CNOT8, COX7A2, CRB1, CROCCP3, CTNNAL1, DOCK9, EIF2B3,
ELAVL2, FAM149B1, FAM234B, FERMT2, FTH1P5, GATA2, H4C4, HNRNPH2, IL6ST, MAPKBP1, MOG, NTRK2, P2RY13, POU4F3, PTPRF, RENBP, RHO, RNH1, SMARCD2, TAPBPL, VAMP3

Down-regulated or lower (26):
- ABCF3 (ATP binding cassette subfamily F member 3)
- ADD3 (adducin 3)
- AGPAT1 (1-acylglycerol-3-phosphate O-acyltransferase 1)
- ARHGEF6 (Rac/Cdc42 guanine nucleotide exchange factor 6)
- ASGR2 (asialoglycoprotein receptor 2)
- AUP1 (AUP1 lipid droplet regulating VLDL assembly factor)
- BTF3P11 (basic transcription factor 3 pseudogene 11)
- CEACAM5 (CEA cell adhesion molecule 5)
- CLEC16A (C-type lectin domain containing 16A)
- DSP (desmoplakin)
- ELK4 (ETS transcription factor ELK4)
- EPB41L1 (erythrocyte membrane protein band 4.1 like 1)
- GOLGA1 (golgin A1)
- HTR3A (5-hydroxytryptamine receptor 3A)
- JMJD6 (jumonji domain containing 6, arginine demethylase and lysine hydroxylase)
- KDR (kinase insert domain receptor)
- KLF3-AS1 (KLF3 antisense RNA 1)
- KLHL26 (kelch like family member 26)
- NALF2 (NALCN channel auxiliary factor 2)
- REX1BD (required for excision 1-B domain containing)
- TANC2 (tetratricopeptide repeat, ankyrin repeat and coiled-coil containing 2)
- TNFRSF11B (TNF receptor superfamily member 11b)
- ZNF821 (zinc finger protein 821)
- ZNF83 (zinc finger protein 83)
- ZNF862 (zinc finger protein 862)
- ZNF91 (zinc finger protein 91)
